# estrone-6647

Organism: Homo sapiens
Source: Harmonizome dataset CMAP Signatures of Differentially Expressed Genes for Small Molecules
Set type: small molecule perturbation
Association: gene-small molecule associations by differential expression of gene following small molecule perturbation
Measurement: gene expression by microarray

Increased expression (100):
KCNH4, LSS, ZNF24, AKAP6, SYDE1, HGF, DSCAM, HIF3A, CFDP1, PPP4R4, DPY19L1, MFAP3L, RNF125, LAMA4, SIRT4, COL4A3, NPAS1, OR12D3, CFAP45, UPK2, HOXB6, DCT, PON1, SPTBN5, ZNF208,
NEU3, MAP3K13, AKAP11, H4C2, PCDHGA10, ARSA, ICAM1, ATM, POU1F1, RHCE, ZNF652, AIPL1, CACNG4, NGDN, HDAC6, EPX, NEK1, WNT10B, MINAR1, SPATA6, YIPF4, FGF6, ALOX5, ADAMTS8, CIC,
UBA6, GNL3L, SULT1E1, NHERF2, MAN1A2, PEX5L, POFUT1, ACAD10, TNFSF15, RNASEL, B3GAT1, ARVCF, BLTP3B, GTF2H3, ASPHD1, SUZ12P1, FRZB, FLT1, SH2D3A, STC1, ESR1, BGN, AIF1, CCR4, TNFSF10,
PLAAT2, ETV1, TPM1, KLHL22, TNFAIP3, LRRC37A3, MGAT5, CEP295, XPNPEP1, TAS2R1, GINS4, MOB3B, HLA-DOA, LPL, TRPM3, OTOR, BRF1, CERS4, MRTFA, SNCA, OLFM1, SEC14L4, N4BP1, AKR1C2, TMEM63A

Decreased expression (99):
DCAF4, CLDN14, FUZ, STARD3, HOXC10, EGLN2, CCP110, PEX26, LZTR1, P2RY6, ALPK1, MN1, WDR18, PTK6, PSMB9, ARHGEF5, TMEM121, CYP39A1, IFI6, DDX54, IL7R, FAM120C, POMT2, SPIDR, LMNB1,
SCML2, FCGR2A, ARHGEF16, CLUHP3, GTF3C5, ARHGEF26, MACF1, HSF2BP, FAT4, EDAR, TIMM50, PKD1L1-AS1, ANKRD13C-DT, PDE12, FRS3, BATF3, SIRT6, UNC119, ANXA2P1, TNFSF9, TMEM212, CLN6, CNPY3, CXCL3, LOC257152,
BAX, PLEKHF1, FKBP10, TGFBI, CD70, HLA-DMA, ZNF675, TCTN2, SULT1B1, PTPRS, ASPSCR1, SCN8A, H2AC15, BBC3, PCOLCE, TAGLN, HDAC11, CWF19L1, ELP6, ACADSB, NFIX, CYP27B1, H2AC17, ZW10, VGF,
EMD, TUBA4B, RNF126P1, CYP2B7P, PDE6B, SERPINH1, NR1H2, RTL10, ASB7, OLFML3, ZNF711, WDR37, C1RL, LY6G6C, H1-4, BGLAP, SLC12A8, GRAMD4, ZNF214, HAMP, ZNF480, ARMCX4, PLA1A, H4C5
